Gene list: ETS2_KD_GDS5040_9_human_H441 lung cancer cells
Species: Homo sapiens
Database: Harmonizome dataset GEO Signatures of Differentially Expressed Genes for Gene Perturbations
Study: GDS5040
Link: http://www.ncbi.nlm.nih.gov/geo/query/acc.cgi?acc=GDS5040
Set type: gene perturbation
Association: gene-gene associations by differential expression of gene A following perturbation of gene B
Measurement: gene expression by microarray

Increased expression (235):
EDARADD, DCAF12, GPR180, MT1F, ELMOD3, INIP, PURB, CHCHD3, OR2AG2, APPBP2, SNORD116-21, HTR2C, RBMS1, TMEM184C, RNF25, PDHB, ACY1, HELZ, RFX5, SLC40A1, THAP12, LSM3, PELI1, MICA, IFT52,
ARL1, ALPP, STK39, SCG5, RALYL, SERP2, BMPR2, ZRANB2, ARHGEF38, THAP8, PLA2G4A, TBC1D19, PRKAG1, VSNL1, SPATA3, LOC100506271, TCP11L2, STRAP, XRCC6, STARD9, DENND6A, KPNA5, CD300LB, DACT2, HMMR,
NBEA, SREBF1, TMEM51, CLIC4, ST3GAL5, SFTPB, TINF2, REPS1, CCDC24, GDPD5, SPAG6, MBNL3, FLJ16171, PPID, CDK19, TRIM2, MTCH2, RNF34, SYT5, SLC37A3, RSU1, MYO5B, NRDC, CACNA1S, FSHB,
TSPAN12, CLIC2, PRR11, FBXL20, SLC39A10, SNORD77, SERPINB9, SNORA62, FOXP2, IL1RAP, GNAZ, SLC10A6, CCSER1, FAT4, CDC37L1, CYP1B1, ELOVL1, NXF3, SLC5A3, ZNF428, CACNA1C, RTL6, FGF9, SLC9A5, HSD17B6,
PARN, AADACL2, VPS51, AQP4, CUL4A, H3C3, SENP2, TMPRSS2, EID2, MIA3, ROBO3, FAF1, PIK3R3, SIGLEC6, GNA14, DMTF1, CADM2, FDFT1, MCTP1, LIMK1, OR56A5, CXCL10, GDF7, AP1M2, GRHL3,
MARS2, IKZF2, PGM2L1, ARNT, FAM13A, NKX2-5, F2RL2, GLRA4, RRP1B, STRADB, CYP2B6, GK, HSPA13, SIRT3, IQSEC2, EID1, RNF7, SF3B6, SLC4A4, SPATA6, MED6, KRI1, TAF9B, MOBP, NRN1L,
MUC20, RNF145, RNF38, GPR183, TMEM45A, RDX, CACNA1D, NAALADL2, DTWD2, RFX7, ARL6, CHTF18, PGBD2, SPINK7, ACIN1, STRIP1, TAPBP, MEIS2, ERP29, SLC28A3, EIF3H, WDFY3, ATL1, LHX5, D2HGDH,
PNKD, ACTR5, NXPH2, SPCS3, RASEF, FMO5, FAM219B, NEK7, AQP7, SEPTIN10, IQSEC3, RASSF3, PHLDB3, ZNF703, CSTF1, PTPRN2, CCDC70, GRPEL2, UBE2E2, PRR15L, DSCR4, SLC6A14, GJA1, MAPDA, LRP5L,
ETS2, ZNF354B, S100A11, APRT, SEC61A2, ARL15, MYOD1, MIR4453HG, PAK2, AASS, CDC42, IL6ST, CP, ANKIB1, CREBRF, GPC4, ALPG, TTBK2, RBPMS2, CYFIP2, KIFBP, NXPH1, CDC50B, SLC35F4, ERO1A,
DHX40, LYPLA1, HOOK1, ACKR2, TMUB2, VWA8, TMED2, AAK1, SEMA4A, PTPRJ

Decreased expression (235):
ANTXR2, AHNAK, SH3D19, CYP24A1, SREK1IP1, E2F7, MLLT3, HOXB3, TBC1D21, ESYT3, CD274, ZCCHC24, MCOLN3, OR9I1, AP2S1, TLR1, FGF19, IRAK4, MTMR6, MYBPC3, SSC5D, WNT9B, SPHK1, FRMD6, GARS1,
SLC2A4, WNT4, GMDS, KIAA0040, LMLN, CD44, PHTF2, DENND2D, SERPINE1, IL21, ZEB1, ZIK1, HIPK3, HMOX1, AMPD3, LAMC1, OR4Q3, DYRK2, BMP2K, OOSP2, HTR3B, GPAT3, NUDT16L1, LOC100506667, ST3GAL1,
VIM, ITGA5, ZNF678, TMCO4, SLC39A4, PLEKHB2, CALB2, RPRML, ZNF268, WDFY1, MTFR2, SAP130, SNAI2, FETUB, GEMIN5, PTGER4, NCF2, B3GALT5, CHST4, KCNAB2, ZNF808, TRPC3, CCDC136, OPRL1, MAGED2,
RAPGEF2, MTSS2, DAZAP1, RIOX2, JPT2, ISOC1, SNORD115-33, TMC7, POLR3G, MIR136, C1QTNF6, HOXB2, CTNNAL1, SAMD13, UBIAD1, SLC35A1, ZNRF3, RPP38, TOLLIP, SPDEF, ATP5F1D, CDCA7L, DVL3, KLRC4-KLRK1, MPZL3,
ETV2, SPCS2, NDUFB1, SEMA7A, LOC100132356, LZTS2, KRT81, OR14I1, KCTD8, PLSCR4, AOX1, TIGD4, PSMB11, EPB41L4B, OR6Y1, PLEKHG4, ADAM19, CELF1, CSNK1D, SLIRP, TPSD1, KCNG4, B3GALT2, SLC45A4, IGHMBP2,
PPP1R17, TGM4, EVI2B, ABCA1, FBXL12, BDKRB1, NPVF, RAB8B, CPB2, NPR2, EMILIN2, SKOR1, IFIT2, CA1, DPY19L1, GOLT1B, ANOS1, ISG20L2, CDK6, ANKRD13A, PPP2R1B, ADCY1, ARHGAP18, RIMBP2, BUD13,
RGS21, PARG, TRIM7, PTPN14, BUD31, ALKAL1, SYNCRIP, ZBED2, SMAP2, TUSC1, ZNF599, GBP3, PPP6R3, ZKSCAN5, PTPN22, TTPAL, RAB3B, FCHO2, PIP4P2, ITGA6, IRF9, PRPF8, WNT7B, CAVIN1, LOC100506990,
ARHGAP10, RAI14, CMKLR2, BIRC8, ARB2BP, OR1N2, CACNA1I, OSGEP, TNFRSF10A, BRI3, NAV3, PLEKHJ1, WNT2, EIF2B5, RAB14, HRCT1, RP2, F13A1, RINL, TNS4, CEP68, ERVV-1, FHIP2A, ST13P5, RFFL,
CHIC1, LOC642947, WIPI2, LOC100129033, PLGRKT, POLR1F, SPRR2E, SFXN1, INPP5J, CAP2, FGFBP1, CALB1, CMTM3, BTBD3, ZNF699, OTUD4, H4C2, CRCP, MRPL36, NRP1, PFN1P2, GPR26, XCL1, H4C5, MAPKAP1,
PYDC1, MDFIC, FGF1, ENTPD7, MELTF, THRB, DLGAP4, SERPINB5, A4GNT, AQP5
